Gene set: BRD-A30437061_-666_HEPG2_6.0_h_10.0_um
Species: Homo sapiens
Database: Harmonizome dataset LINCS L1000 CMAP Signatures of Differentially Expressed Genes for Small Molecules
Set type: small molecule perturbation
Association: gene-small molecule associations by differential expression of gene following small molecule perturbation
Measurement: gene expression by L1000 assay

Increased expression (40):
EVI2A CXCL10 HOXB6 MSN ISG15 FHOD3 CCR1 HMGCS2 SMYD3 1060P11.3 PCK1 IFITM1 AQP1 ADIRF PMP22 IL7R CPM ENPP2 PGK1 MAGEA3 HSPA6 ZBTB18 LGALS3 KCNJ2 MAGEA6
ADH1B G0S2 KCTD5 KCNMA1 FOXF1 EFEMP1 SFN CCL4 MN1 WFDC2 CAV1 COL3A1 SCUBE2 CD52 HOXB7

Decreased expression (37):
MAFF IDI1 IGKC TBP IFNGR1 GUSBP11 IGLV1-40 ALDH1A1 JCHAIN USP1 PLK2 DHRS2 ECPAS IGLJ3 CCNA2 ITGA6 ATP1B1 CXADR AKR1B10 IGHD ELP1 AKR1C3 PNN DNM1L IGLV2-23
ADGRG6 GNAS USP7 KPNA2 PRPF4 JMJD6 YBX3 HMGCS1 S100P DLK1 EZH2 PTP4A1
